CPC008 PC3 24H-ncgc00182353-01-10.0
Homo sapiens, Enrichr library LINCS L1000 Chem Pert

Set type: genes differentially expressed after treatment with a drug or compound
Resource: https://clue.io/

Up-regulated or higher (14):
CCHCR1, ATG9A, ITGA2B, PTK2B, AKT1, CREB3L1, ARHGAP28, CD86, ATP2B2, DTL, CDHR1, ID4, ADCY2, CDKN2D

Down-regulated or lower (11):
HTR3A, ASPN, AURKA, ASMT, CACNB1, CASP10, CCDC81, BIRC5, ASAP3, NRSN2, NRTN
